Organism: Homo sapiens
Source: Enrichr library Drug Perturbations from GEO 2014
Set type: genes differentially expressed after treatment with a drug or compound
Resource: http://www.ncbi.nlm.nih.gov/geo/

Up-regulated or higher (341):
EMP1, HNRNPA1, FAM32A, KRT19, RPL5, CCZ1B, MRPL16, S100A10, PRTN3, ATP6V0E1, SAP30, ACRV1, CCT5, DOCK9, RAB15, ADK, MGP, DECR1, SKP1, DONSON, PPP1CB, RASSF3, SNAPIN, ILF3, ABHD16A,
PTGS2, PRSS23, SIT1, CTSL, PDHX, TRIM28, SP100, NPDC1, CLIP3, MT-CO1, HNRNPD, GDI2, SKA2, PRRC2C, VCP, MRPL37, RCAN3, EIF5B, SMURF1, NUDT3, TKT, NFIB, LOC96610, RAN, DDX5,
EGLN2, PTDSS2, RPL23, CD83, HBS1L, MAPK1, SNCA, COX15, AKT2, DCTN2, AAK1, HK1, HSP90AA1, NLRP3P1, YY1, MYO1B, ZBED4, RPLP0, BNIP3, DCAF6, DCUN1D4, NISCH, DEF8, PSG11, ATP6AP2,
APOO, CDC20, COX17, MTMR9LP, AK2, TIMP2, EIF3L, SEPTIN9, KCTD12, RPS21, UNG, RANBP10, NSUN4, RPL34, HDAC4, CCL4, AP3B1, SSR1, NOP56, YWHAG, GALNT9, KCTD21, NECTIN2, MAGED2, SCAND1,
RIOK3, EFR3A, PTAR1, ASF1A, GNPAT, CIZ1, SMARCA4, SGMS1, RABL3, ARPC5, DPYSL2, SAMD5, LUC7L2, AGRN, FBXL5, WDR45B, TOMM7, DNM2, DPYSL3, FAM217B, PAK4, TBL1XR1, BCKDK, RPL17, PHB2,
LTBP1, PTPN18, POLR1C, ZBTB22, ZMAT2, MEGF6, DYNC1H1, MRPL53, GARS1, PFDN5, CRA, PLD1, TMEM68, FAM107B, AP2S1, CHERP, HBP1, STK4, MPHOSPH6, ACADM, CSTB, CXCL1, LOC137886, MYADM, UBE2L6,
KRAS, MYL12A, CHRDL1, DUSP6, FERMT2, ITM2B, PRAF2, COL6A6, ARF3, MEF2D, TCF4, PRRX1, PEX1, IFI16, MGA, PARPBP, MANEAL, PTEN, RPL11, MCF2L2, ADAMTS2, CDC42BPB, RNF113A, EIF3G, ZBTB39,
PDCD4, STAT1, COL4A2, ZCCHC24, TMEM163, TPI1, CRISPLD1, CEP350, C14orf119, ACACA, APOC1, NEURL4, SMCHD1, GUK1, CASP1, PRKAR1A, SNX6, PLD3, IRF2BP2, SSR2, GNG2, SNX3, SMIM14, ATP5PO, TIMP1,
GLS, TMEM94, KLHDC8A, FBXO24, ASPH, APRT, CASP9, SMARCC2, HMG20B, FLT1, MATR3, SEC62, CANX, NELFE, HMGXB3, ACTR2, TPRN, HSPA9, GFPT1, ATP6V0B, CAP1, NR1D2, TXNIP, SRD5A1, LRRFIP1,
TGOLN2, ASMTL, PRKCB, RPL19, STUB1, TMSB10, GBA3, EXT1, ATE1, IFNGR2, MTERF4, BLZF1, LOC613037, EHMT2, MSI1, ARID1A, ZFP36L2, PSMB2, ACTN4, SCYL3, GSS, EMILIN2, TMEM63B, WNT6, SRXN1,
GTF2A2, CCT3, CCPG1, SULF1, LYZ, PTPRA, RXRA, UBE2R2, RUBCN, FNTA, ANXA5, FBXO32, ERAP1, RAB11FIP1, SUMO3, BPHL, DAXX, TFRC, SEC11C, FBLN1, CYLD, ACTN1, BRF1, ANKHD1-EIF4EBP3, MFN2,
CMIP, CYCS, GRN, MALAT1, RPS10, APLP2, PLSCR1, POLR2D, RPL15, NOL11, S100B, MIS12, EIF3F, BNIP3L, SMG7-AS1, USP1, UBA5, CDC14B, ZNF521, CALM1, NONO, HNRNPA3, AHCYL1, ZSCAN21, AP3S2,
GRK6, ALG11, CCNI, AGAP2, PSMC3, SYPL1, PACSIN1, ZNHIT1, TKFC, NOTCH2, RCSD1, GTPBP1, UQCRH, NDUFS3, IFNA1, TSPAN11, BCAP29, P4HB, EIF3M, SUB1, ELOVL3, MGST1, CNPY2, PMAIP1, CLIC2,
EEF1AKMT2, CKAP4, SNHG20, KIAA0930, MOB4, HINT1, SAT1, SHC1, MYC, NCR2, IL6ST, KGD4, RPN1, SMC1A, ZFAND5, PIGT

Down-regulated or lower (326):
PPP1CC, CTSO, CALU, PTGER3, ADSS2, CHTF8, GPR107, MS4A7, TMEM248, PCNA, HSP90B1, SHROOM3, CHPF2, TRIM29, TRA, SELENOP, SPATA13, NUDCD3, GPRC5A, OSBPL8, EIF3A, PIP4K2A, HSP90AA1, SLC4A2, LOC440434,
DTYMK, PVR, SLC52A1, RRBP1, WDR1, SH3YL1, FOSL1, E2F1, ACTG1, CABP1, MAN2C1, SSB, ANXA2, LSAMP, PHB1, KRT8, AKAP13, SEPTIN4, MMP24, STATH, RPL6, LOC100506834, CD24, XIST, ZFP36,
WDR6, PSD4, DDX17, FRY, COQ9, ENAM, PFN1, KIAA0930, ERP44, PPIB, EXOC5, TARDBP, EIF2S1, TMEM39A, ARHGAP30, UBE2G1, PNLIPRP2, BLTP3A, TPD52L1, RAC1, CCDC80, RACK1, CMC4, RNASET2, DAB2,
PTBP1, CDC42, RTEL1, SEPTIN2, PIAS3, H3-3B, PSMD4, FOXO3B, DAPP1, HACD2, LMNA, PLK2, DNA2, KARS1, RCHY1, YIPF5, GIT2, PRSS12, GREB1, NAA35, RPS15, RP1-21O18.1, ZC3H12D, CCZ1, CALN1,
SPRR1A, NKX2-1, NUDT17, POLE3, CUL4A, LUC7L, NCOR1, PRDX2, HNRNPK, CYB561A3, AFDN, DFFA, RAB31, PSMB1, NKX3-2, EIF5, CENPS, GOT1, ITPR2, LOC100130683, ARPC1A, DNTT, UBB, UBE2D3, NEK9,
NKAPD1, ATP6V1G1, RPS27, ZNF710, EFHC1, UQCRC2, SLC38A1, CCM2, NFIX, ZEB2, PIH1D1, DEDD, MRPL34, C1orf216, GAK, PDK2, EIF4B, LITAF, GUK1, WSB1, STRAP, LSM14A, AFG3L2, ALDH7A1, PPM1G,
LAPTM5, IVD, ZFYVE9, G3BP1, ABCB7, RPL24, RAB2A, STMN1, CAT, NCAM1, EPRS1, MCM7, XPNPEP3, NPM1, PTMA, BSCL2, MIF, TNFSF10, QTGAL, NMBR, MCOLN2, HSPD1, HINT1, HMGB1, NCOA1,
EIF3B, USP45, NUBP2, IGFBP5, RPL9, UBE2K, MFAP2, FAM117B, RAB14, KRT83, RPS3, WAPL, FLNB, RAB8B, ARF1, CD28, DAP, NUDC, IGHM, SEPTIN11, TREX2, FOLH1, TC2N, LPIN1, IL1R1,
RPL4, ACAP3, PSMA6, RPS15A, STAG2, ALDH5A1, ZYX, MOB1A, GTF2I, CBX3, EID1, TCEAL4, DEK, CSTF1, NR1D1, EIF3I, DOCK1, NAP1L1, RAP2A, LPCAT3, NDRG1, PGK1, PCM1, TSPAN3, FARSB,
DDX18, CREBZF, SUGP2, ALDOC, GAPDH, PEBP1, NR2F2, ANP32B, CSDE1, EIF3D, TCFL5, RGS5, NDUFB2, PMCHL1, TXNL1, DCBLD2, SET, ZG16, DKFZP547E087, SLC25A3, PALLD, RPL13AP5, PSMA1, DGKB, ABAT,
PUM2, MERTK, PARP8, MROH6, BTG1, HP1BP3, LOC653513, MIB1, CLCN4, FCRL1, PWWP2B, HLA-DPB1, TMEM50A, MAPKAP1, B3GALNT1, OTUD4, ANK3, MIOS, FGFR1, SRSF3, PDHB, GALNT1, STRIP1, STAT1, PSMB6,
RFNG, IQGAP1, ATP6V1A, MSN, H6PD, MBTPS1, SPOP, SRGN, HADHA, ANXA6, MIA, ZMYND11, MIS18A, LMBRD1, WBP2, GOLGA2, ORC3, KIF13B, RAD17, CLCN6, DBF4B, B2M, RPS5, TEX261, JUNB,
PDSS1, PAIP2, CNOT2, HARS2, TBC1D30, POLA2, ARHGEF7, BLCAP, SOX30, LINC00342, IL1B, PEX7, RPS11, GRPEL1, SPARCL1, LOC100287017, PPP2CA, CAPN7, ADIPOR1, PTPRN2, DKFZP451A211, KLK2, PNO1, ARIH1, APOE,
HNRNPR

Gene list: vorinostat homo sapiens gpl570 gse34880 chdir
Study: GSE34880
